Organism: Homo sapiens
Source: Enrichr library RummaGEO DrugPerturbations 2025
Set type: genes differentially expressed after treatment with a drug or compound
Resource: https://rummageo.com/

Up-regulated or higher (342):
SPPL2A KPNA5 TEX30 ZHX1 ZNF85 CFAP20DC CASP8 RHOB STRBP SVIL IGBP1 DIAPH3 KAT6B UBC TAF4B NSUN6 DDIT3 TUBGCP5 MMS22L CBR4 DSG2 IPO11 ZNF212 PPP6C SMAD4
CLASP2 MRPS10 DYNC1LI1 BRIP1 LAMA4 TP53BP2 PDIA4 NUAK1 UBA2 CEP135 DMXL2 RAP1GAP2 MTMR1 HSPA5 FAM13B DBF4 SPCS2 TBC1D1 IFIH1 CREBRF PRIMPOL PM20D2 RAB1A BLOC1S6 CREB3L4
TSC22D2 LMAN1 HEATR5B NBR1 TMEM62 RIOK3 ENKD1 SF3B1 HCCS RCHY1 ZNF730 DIS3L PCMT1 INPP1 EDA C18orf54 PTTG1IP GNAI3 TRIQK TNKS2 PAIP2 FMO5 GPATCH1 ATXN7 BNC2
ACBD5 NEDD4 GDPD1 PPM1B CELSR3 KIF1B ZYX GFI1 USP3 SS18 STXBP3 ELAVL2 GTF2H2C_2 NCAPG CEP43 BRD4 TRAPPC11 ADAM9 FBXW11 NRP1 RB1 SNPH TOPBP1 SGMS2 THAP6
YEATS2 PRKAA1 KIDINS220 RNF128 CLPX RTN3 CHMP1B C17orf58 EPCAM CDYL BTN2A1 GPATCH8 ZNF516 MAT2B SLC19A1 TFRC GCLM CRBN RGPD1 ITPRIP SATB1 ATP6V1H ALG2 ZNF100 CNTLN
DEPDC1B DYNC1I2 DSC3 PRPS2 TES PRR11 CREB5 CERS6 FZD6 DUSP12 GCA IER3IP1 PPP1R15A DCDC2 ADNP2 WDR17 IER3 TRDMT1 DUSP8 ARFGEF1 CEP295 SMAD1 SKA1 LYN PIGU
TIPARP ALDH1L2 ZNF671 MYEF2 TXNIP NHS ZNF43 PRC1 MEF2A PTPN21 MMGT1 CHRAC1 UBE4B TXNL1 MBTPS2 DPEP2 ZRANB1 ZFAND3 XPO6 ATG4C SLIT2 NSMCE2 ZBTB10 FAM53C EFR3A
PKP4 HDAC5 CEP104 GPSM2 HLTF MARCHF7 PLRG1 SLC25A32 LRRFIP2 PLEKHA7 IQCB1 MIS18A PIGA RNF138 RASEF ECD MBNL2 CRLF3 ZNF761 STX7 PLCL1 LIN54 MAP7 MORF4L2 AUTS2
INTS12 SLC3A2 MAGEF1 SFMBT1 UBA3 PDGFC GPD2 PGM2L1 NFKB2 WDR11 SLC35A5 KDM3A ARL13B NEDD4L SUPT20H SLC25A12 DCAF16 CEP55 CD2AP ICE2 TPX2 SHTN1 KLHL23 PICALM DONSON
FBXO3 MED13 ERCC4 CDKN2AIP ZBTB21 CEP95 HACD2 ZNF91 SPC25 SWAP70 SCRN1 TANC2 COG3 CASP3 KDM5B SCLT1 WDR76 HERPUD1 SLC7A11 RNF115 RAB11FIP2 ADAT1 RAPH1 RAB39B DYM
RFC3 PGR MPZ SASH1 SCAPER SERINC1 NECTIN3 PDE5A PERP PARP16 SBF2 BMPR1B ERBIN PKIB KLHL24 CASC3 EPHA3 EPC2 MEX3C CENPU FAXC CEP57L1 FOXP2 LRCH2 SOCS6
SLC39A6 EGFL7 PNRC1 GNA13 NARS1 DHX40 TBC1D12 BAG2 PCNT CPSF3 UHRF2 ABCB1 SLC35A1 CDK7 JADE1 VEZF1 RNF13 LYPLAL1 ITGA1 EZH2 RFX3 COMMD3-BMI1 RTTN HEXB RUNDC3B
HAUS1 INSR PSMG1 FAM184A MLH1 ZMYM5 YPEL3 RAB12 VLDLR COG6 RAD18 ZNF559 DEPDC1 SLC33A1 MTF2 CENPK SERINC3 NCOA7 AGFG1 OPTN SOCS5 RTN4 VAMP7 TAB2 SLC30A6
PPP2CB TAPT1 IQGAP3 MFSD6 INTS6 ABI1 HMOX1 SNX4 PSMD12 NRIP1 VPS54 UBQLN1 GTF3C3 SENP2 CLINT1 RYBP MED8

Down-regulated or lower (366):
AAAS, ABCA2, ABCA3, ABR, ACADS, ACADVL, ACO2, ACTN1, AFF2, AGO1, AGPAT5, AGRN, AKT1, ALDH1A2, ALDH6A1, ALKBH5, ANKFY1, ANKRD52, ANKRD9, ANXA6, APOBEC3C, AREL1, ARF3, ARHGDIG, ARMCX2,
ASB1, ASIC1, ATP5F1B, ATP5F1E, ATP5MC2, ATP5MJ, ATP6V1B2, ATP6V1E1, ATXN10, B3GALT6, B4GALT5, B9D1, BACE2, BAHCC1, C1D, C1orf216, C1QBP, CA12, CABIN1, CALCB, CAMK1D, CAMKK2, CAPN2, CARS2, CBX5,
CCAR2, CCDC85C, CCND1, CD63, CD99, CDH11, CDH15, CDK16, CELSR2, CENPV, CEP170B, CERCAM, CHD3, CHMP7, CNOT7, CNTN4, COL14A1, COL2A1, COL4A1, COL4A2, COL6A1, COMMD4, COQ6, COX7C, CPNE7,
CRELD2, CTSB, DAZAP2, DDN, DDR2, DDTL, DDX23, DDX24, DESI2, DGLUCY, DHCR24, DHX33, DLST, DNAJC6, DRG2, ECHS1, EEF1B2, EFNB1, EHBP1L1, EIF3L, EIF4A1, EIF5AL1, ELAC2, ELP5, ENO2,
ENTPD4, EPHA4, ESYT1, EXTL3, FAM229A, FBN2, FDFT1, FKBP10, FKBP4, FLII, FLRT2, FN1, FOXRED2, FSTL1, FXR2, FXYD6-FXYD2, FZD4, GABARAP, GALNT2, GALP, GAS6, GATC, GEMIN4, GFRA1, GNAS,
GNPDA1, GPATCH2L, GRM8, GSTP1, HDGF, HMGA2, HMGCS1, HMGN2, HOXA10, HOXA9, HOXB6, HOXC13, HOXC4, HOXD10, HSPA2, HSPA8, IFITM2, INSIG1, KDM5C, KIF26B, KRI1, KRT8, LAMA5, LAMB1, LAMC1,
LDHA, LDHB, LDLR, LGALS3, LOXL2, LPCAT1, LRRC41, MANEAL, MAPK12, MARVELD1, MAT2A, MEGF8, METAP1, METTL3, MGST1, MINK1, MLEC, MNMIP1, MOV10, MPDU1, MPRIP, MRM3, MRPL20, MSN, MTG2,
MTHFD1, MXRA7, MYBBP1A, MYH10, MYL6B, MYO1E, MYOM2, NCBP3, NCOA3, NDRG1, NDRG2, NDUFA9, NEDD8, NEFL, NEFM, NEIL2, NEURL4, NFYA, NID2, NLGN2, NME4, NOL6, NOP2, NPR2, NRXN3,
NT5DC2, NTN1, NUDC, NUDT3, NUP210, NUP88, NXPH4, OBSCN, OGDH, OTX2, OXA1L, P3H3, PA2G4, PABPN1, PAPLN, PARP1, PBX2, PCCB, PCSK6, PCYOX1L, PDHA1, PDLIM2, PEX26, PFAS, PFKP,
PFN1, PGAM4, PGGHG, PIEZO1, PIM2, PIP4K2B, PITPNA, PKM, PLD6, PLXNA3, PODXL, POLE, POLR1A, POU3F3, PPIA, PPIF, PPM1F, PPP1R3B, PPP6R2, PPY, PRPF8, PRR14L, PSMA7, PSMB5, PSMB6,
PSME1, PTCHD1, PTMS, PTPRF, PYGL, R3HCC1, RAB34, RALGDS, RAMP2, RAN, RANBP1, RBBP7, RBM8A, REEP4, RIN3, RPL11, RPL22L1, RPL26, RPL27, RPL29, RPL36AL, RPL37, RPL5, RPL6, RPS15A,
RPS26, RPS27A, RPS29, RPS4X, RPS6KL1, RTL10, RUNX1T1, SALL2, SAMD11, SAT2, SBF1, SCARB1, SCARF2, SCD, SCO1, SDC2, SELENBP1, SELENOW, SENP3, SF1, SFT2D2, SGCD, SGSM2, SGSM3, SHPK,
SLC25A3, SLC47A1, SLC6A8, SMARCD1, SMC1A, SMCR8, SMOC1, SNRPC, SNRPD3, SNRPE, SNRPF, SORBS3, SOX11, SPAG7, SPARC, SPON1, SPRING1, SPTLC2, SREBF2, STMN3, SULF2, SULT1A1, SUPT16H, TECPR2, TENM3,
THRAP3, TIMP2, TMEM106C, TMSB4X, TNFRSF10B, TNFRSF10D, TNNC1, TNRC18, TOP3A, TPST2, TRAPPC1, TRHDE, TRIOBP, TRMT2A, TRPV1, TSC22D3, TSPO, TSR1, TSTD1, TTC19, TUBA1B, TXLNA, TXN2, UBAP2L, UBE2L3,
UCP2, UNC13A, UNC5D, UQCR10, VAMP2, VCAN, VPS53, XPO7, XRCC6, XXYLT1, XYLT1, YWHAE, ZNF141, ZNF354C, ZNF503, ZZEF1

Gene list: GSE158834 1 V 4 PALMITIC ACID HUMAN
Study: GSE158834
